Agtr1a KO mouse GSE18430 sample 3011
Mus musculus, Enrichr library Gene Perturbations from GEO

Study: GSE18430
Set type: genes differentially expressed after knockdown, knockout, mutation or overexpression of the named gene
Resource: http://www.ncbi.nlm.nih.gov/geo/

Up-regulated or higher (520):
Klf2, Tsc22d3, Thbs2, Plek, Mcub, Dnm3os, Ms4a7, E330018D03RIK, Ccl2, Mrc1, Slc16a6, Muc1, H4c2, C1ra, Slc16a14, AI256396, Fblim1, Iglc3, Gata3, Ifi47, B930025B16Rik, Jun, Postn, Xdh, C130015C19,
Gbp6, Btla, Lyz2, Ier3, Havcr1, Myc, Cxcl9, LOC100503146, H3c15, Wnt4, Cpxm1, Cnn2, Ces1g, Gm13238, H2-Ab1, Slc14a1, Ephx1, Sh3bgrl3, D17H6S56E-5, Mfap5, Igk-V1, Coro1a, Alox5ap, Nlrc5, Apobec3,
Serping1, Klrd1, Klf11, AU015263, Gpr65, Gbp10, Igh-VJ558, D10Ertd709e, Serpina3g, H2-Eb1, Abi3bp, Tmem252, Egr2, Fgl2, Irag1, Plet1, Fos, Crip1, Arg2, Rhob, Tagln, Irf2bp2, Stk17b, Trim30a, Ifi202b,
Gm4274, Noct, Plcxd3, Klf10, Fbln7, H2-Aa, Il7r, Junb, Rcn3, Ly86, Cmtm3, Lrrc75b, LOC100503214, Pcdhb17, Stab1, Dock10, Fn1, Alcam, Lsp1, C1qc, B930053N05Rik, Igkv6-20, Slc7a12, BC023105, Xlr3b,
2010109K09Rik, Rorc, Ahsa2, GM20120, H2-Q7, LHFP, Ehf, 1200016E24RIK, Mgl2, Lcn2, Fcer1g, A730059M13Rik, Col6a1, Kcnq1ot1, Ccn1, Apoe, Tnc, Mgp, Il2rg, Tyrobp, Pck1, C80258, 9130009I01Rik, Col1a2, Mndal,
Cd53, Hspb8, Aif1, Pof1b, Ypel2, Larp6, 2210016H18Rik, Adcy7, Osmr, Gucy1a1, Tmem47, Gbp7, Edn1, Jchain, Slit3, Col3a1, Aldh1a2, Pdk4, Niban1, Ddit4, LOC553096, Cd9, Vim, Krt19, Blnk,
Hspb1, Itpripl2, D5Wsu152e, Art4, Epha3, Aldh1a3, Cfh, Loxl1, A430081F14RIK, Abcc3, BC046401, Aoc3, Irf8, Igkv12-46, Igkv15-103, Tgfbi, Serpinb6b, Rdh10, Csf2rb2, Fcgr3, Hacd4, Abca8a, Trf, Hba-a2, Endod1,
Per1, Cd74, Olfml3, Lonrf3, Chic1, Ctss, Hspa1b, Mmp12, Prelp, 2310035P21Rik, Cxcl1, 9630010G10Rik, Foxa1, Malat1, Cdkn1a, Fbln1, Ifi205, Nfkbia, Lxn, Dusp1, Kcnt2, Krt18, Kcnk5, C1qa, Cpne8,
Vwf, Ren1, 5830469G19Rik, Actn1, Slc25a24, Oasl2, Gbp2, Cyp1b1, Fam3d, Sncg, Scara3, H2-Oa, Lox, Smoc2, Spink8, 9130221J17Rik, Ccl6, Klhl6, Dusp6, AU021760, Igfbp2, Slc43a3, Cxcl12, AU018740, Slc25a25,
Cbr2, Pdgfrl, Ly6e, D430013B06RIK, C130098B18Rik, Ms4a6c, Dcn, Bcam, Itgax, Osgin1, Ccl12, Ltbp2, Thbs1, Lilrb4a, D5Ertd255e, Tc2n, Akap12, Aoc1, Fxyd5, Bach1, Pdgfrb, Cdkn1c, Cxcr4, A130004G11Rik, 2900064B18Rik,
Rras, Tpm1, Chst11, Cbr3, Asb11, Iglv1, Igtp, Cd83, Slc10a6, Samd12, Clec10a, BB166591, Fundc2, Ifi211, D15Wsu126e, Ear12, Dock7, 5930436O19Rik, Ankrd1, D030041H20RIK, C030013E06Rik, Iglc2, H2ac23, Hoxc8, Timp2,
Gpc6, Ackr3, Cp, Tgtp1, Klf6, Ptp4a3, BC028528, Igkc, LOC552902, Gsdmc, Rasgef1b, Dkk3, Nfil3, Cxcl10, 9130004J05Rik, Ctsk, 6720427H10Rik, Slamf8, Plk3, Arrdc2, Manf, Itgb2, C3, Sbspon, 9930031P18Rik,
A130012E19Rik, Macc1, A430102J17Rik, Bcl2a1a, Vcam1, Pros1, Flna, D5Ertd798e, Lcp1, C130075A20Rik, Dock11, D13Ertd666e, Gja1, Inhbb, C1qb, Selenon, Sspn, Chst15, Gm2590, Nr2f1, Hspa1a, Dmrt2, Cd48, Lum, AU020206,
Rhou, C130051F05Rik, Zfp36, P2ry6, Trpv2, AU021025, Igkv6-25, A930004J17Rik, Kantr, Rgs10, Iigp1, 6030422H21Rik, Il18r1, Psmb9, Aox3, Ccl9, Basp1, Pou2af1, Rrad, Sgk1, Cyp24a1, Ccn2, Cdh11, Tm6sf1, Hcls1,
Pira1, Capg, Gdpd3, Pamr1, Cry1, Adm, Entpd1, Scn7a, Clec4a3, Mpeg1, A4galt, E030024N20Rik, D430033H22Rik, Dpt, Ltb, Ccl28, Fyb1, Igkv6-23, Cebpd, C1s1, Sting1, Sla, Mmp2, Hmox1, Adgrg3,
Cd99, Tmem98, Socs3, Matn2, Nuak2, Ifit1, Sparcl1, Rhoj, Gsdmc2, Il33, Pltp, Gvin1, Angptl4, Igkv8-30, H3c14, Procr, Rgs5, Ighg, Tmem45b, Tspan6, Serpine1, Hbb-b1, Kif26b, 5330406M23Rik, Tob2,
Filip1l, Plac8, Cygb, B4galnt1, B230214O09Rik, Pmp22, Gadd45g, Pcdhb9, Islr, Ifitm3, Zbtb16, LOC100038947, Gem, Golm1, Col1a1, 4833423F13Rik, Amy1, Lpxn, Thbd, Aldh1a1, Ms4a6d, Hsph1, Axl, Ifi27l2a, Cd52,
Rhox6, Colec12, Btg2, Ctxn3, Cd14, Cxcl14, Gda, Cebpb, Upk3a, Lrrc26, Txnip, Ptger4, Ptprc, Serpina3n, Resf1, 5930405F01Rik, Naalad2, Ct55, B430203I24Rik, Clec7a, Tnfrsf19, Ms4a4d, LOC433053, Antxr1, Cldn4,
Bgn, Per2, Pdgfra, Gcnt3, Casp12, Gdf10, Fam174b, Tmsb4x, S1pr1, Ighg2b, Bmp2, Nfkbie, Dpysl3, Akr1b8, B830007D08Rik, Cd68, Ifitm1, Crispld2, Xlr4b, A730054J21Rik, Lrp1, Cd44, Adamtsl1, Slfnlnc, Wnt9b,
Ccl21a, Thy1, Serpine2, AU042950, Cdc42ep4, Akr1b7, Dnase1l2, Adgre1, C430003N24Rik, Csrp1, Creld2, Elf5, Pik3ip1, Fermt3, Gsdmc4, Egflam, LOC552901, Pappa2, Igkv6-15, Serpina10, S100a6, Lyz1, Usp18, Ms4a6b, 4833428M15Rik,
Ms4a4b, 5830436I19RIK, Polr3e, Aldh1a7, Tmsb10, Arhgdib, AA409587, Sult1a1, Igkv5-39, 4633401B06Rik, Kcnk6, C1qtnf7, Ddr2, 2610027H17Rik, 4733401A01Rik, Timp1, 5930427L02Rik, Egr1, Ccl19, Lepr

Down-regulated or lower (80):
4931408D14Rik, 5033430I15Rik, Agtr1a, Akr1d1, Angptl3, B3galnt1, Bhmt, Ca3, Chst9, Ciart, Cldn19, Clec2h, Cyp27b1, Cyp2c23, Cyp2d26, Cyp2f2, D630013N20Rik, D630023F18Rik, D630024D03Rik, Dbp, Depdc1b, Dhcr7, Dhx29, Ell3, Elovl2,
Erdr1x, F5, F630007L15Rik, Fabp7, Fam151a, Fcamr, G530011O06Rik, Gabrb3, Gatm, Gc, Gjb2, Gm11992, Gm15972, Gpx6, Hpd, Ide, Idi1, Igfbp1, Insig1, LOC100040601, LOC102635020, Nccrp1, Nepn, Ninl, Nr1d1,
Nr1d2, Nxt2, Olfm3, Osr2, Pitx2, Pla2g5, Pwwp3b, Rasl2-9, Sema4a, Slc16a12, Slc22a29, Slc26a1, Slc34a3, Slc6a12, Slc6a19, Snap91, Spag5, Srebf1, Stab2, Stra6l, Sucnr1, Sugct, Tfpi2, Timd2, Tmem26,
Tmem64, Ttr, Ugt2b34, Ywhaz, Zfp119b
